Gene list: CPC004 HCC515 24H-dienestrol-10.0
Species: Homo sapiens
Database: Enrichr library LINCS L1000 Chem Pert
Set type: genes differentially expressed after treatment with a drug or compound
Resource: https://clue.io/

Up-regulated or higher (46):
- DYRK1B (dual specificity tyrosine phosphorylation regulated kinase 1B)
- SMNDC1 (survival motor neuron domain containing 1)
- GNL3L (G protein nucleolar 3 like)
- ATP2B1 (ATPase plasma membrane Ca2+ transporting 1)
- DNAJA2 (DnaJ heat shock protein family (Hsp40) member A2)
- ATP6V0E1 (ATPase H+ transporting V0 subunit e1)
- SRCAP (Snf2 related CREBBP activator protein)
- ASGR2 (asialoglycoprotein receptor 2)
- BCL2A1 (BCL2 related protein A1)
- APOC4 (apolipoprotein C4)
- CERS4 (ceramide synthase 4)
- GNAT1 (G protein subunit alpha transducin 1)
- LRRC15 (leucine rich repeat containing 15)
- PHKB (phosphorylase kinase regulatory subunit beta)
- PCM1 (pericentriolar material 1)
- FAM174B (family with sequence similarity 174 member B)
- BUB1 (BUB1 mitotic checkpoint serine/threonine kinase)
- B4GALT3 (beta-1,4-galactosyltransferase 3)
- CD4 (CD4 molecule)
- PPP2R5A (protein phosphatase 2 regulatory subunit B'alpha)
- RAP1GAP (RAP1 GTPase activating protein)
- ARMH3 (armadillo like helical domain containing 3)
- ARAP2 (ArfGAP with RhoGAP domain, ankyrin repeat and PH domain 2)
- ATP5PF (ATP synthase peripheral stalk subunit F6)
- ELK4 (ETS transcription factor ELK4)
- GPR137B (G protein-coupled receptor 137B)
- WIPF2 (WAS/WASL interacting protein family member 2)
- PTPRF (protein tyrosine phosphatase receptor type F)
- ADCY9 (adenylate cyclase 9)
- ACTN4 (actinin alpha 4)
- COPZ2 (coat protein complex I subunit zeta 2)
- DSP (desmoplakin)
- TMEM231 (transmembrane protein 231)
- TRIM13 (tripartite motif containing 13)
- BTF3P11 (basic transcription factor 3 pseudogene 11)
- SGF29 (SAGA complex associated factor 29)
- HNRNPDL (heterogeneous nuclear ribonucleoprotein D like)
- RASGRF1 (Ras protein specific guanine nucleotide releasing factor 1)
- RARB (retinoic acid receptor beta)
- IFNA2 (interferon alpha 2)
- CEP83 (centrosomal protein 83)
- GPAA1 (glycosylphosphatidylinositol anchor attachment 1)
- CCKBR (cholecystokinin B receptor)
- DRD1 (dopamine receptor D1)
- CHKA (choline kinase alpha)
- CYTH1 (cytohesin 1)

Down-regulated or lower (46):
- ACO2 (aconitase 2)
- ANKRD2 (ankyrin repeat domain 2)
- API5 (apoptosis inhibitor 5)
- ARHGAP35 (Rho GTPase activating protein 35)
- BCLAF1 (BCL2 associated transcription factor 1)
- BRD3OS (BRD3 opposite strand)
- CA14 (carbonic anhydrase 14)
- CALY (calcyon neuron specific vesicular protein)
- CAPN10 (calpain 10)
- CAPN9 (calpain 9)
- CBLB (Cbl proto-oncogene B)
- CD164 (CD164 molecule)
- CEP104 (centrosomal protein 104)
- CPNE6 (copine 6)
- CRTC3 (CREB regulated transcription coactivator 3)
- DTNA (dystrobrevin alpha)
- DTX2 (deltex E3 ubiquitin ligase 2)
- EI24 (EI24 autophagy associated transmembrane protein)
- GJD2 (gap junction protein delta 2)
- GPD2 (glycerol-3-phosphate dehydrogenase 2)
- H2BC4 (H2B clustered histone 4)
- HAVCR1 (hepatitis A virus cellular receptor 1)
- HUNK (hormonally up-regulated Neu-associated kinase)
- HUS1 (HUS1 checkpoint clamp component)
- IDUA (alpha-L-iduronidase)
- IFNW1 (interferon omega 1)
- IGHM (immunoglobulin heavy constant mu)
- KDM4B (lysine demethylase 4B)
- KIR3DL1 (killer cell immunoglobulin like receptor, three Ig domains and long cytoplasmic tail 1)
- NRIP3 (nuclear receptor interacting protein 3)
- NTRK2 (neurotrophic receptor tyrosine kinase 2)
- ODR4 (odr-4 GPCR localization factor homolog)
- P2RY14 (purinergic receptor P2Y14)
- PLXNA1 (plexin A1)
- RFPL2 (ret finger protein like 2)
- SEC63 (SEC63 protein translocation regulator)
- SIKE1 (suppressor of IKBKE 1)
- SLC22A1 (solute carrier family 22 member 1)
- SLC3A2 (solute carrier family 3 member 2)
- SNHG20 (small nucleolar RNA host gene 20)
- SSTR3 (somatostatin receptor 3)
- TACC2 (transforming acidic coiled-coil containing protein 2)
- TFAP2A (transcription factor AP-2 alpha)
- TM9SF1 (transmembrane 9 superfamily member 1)
- ULK2 (unc-51 like autophagy activating kinase 2)
- WWC2 (WW and C2 domain containing 2)
